Gene list: Ebov authentic infection important hits, PMC6336797 (Table1)
Species: Homo sapiens
Database: Enrichr library Table Mining of CRISPR Studies
Study: PMC6336797
Set type: hits from tables of published CRISPR screens

Genes (13):
CTSL, UVRAG, KLHDC3, ZNF646, VPS18, CTSB, GNPTAB, VPS33A, SLC30A1, SPNS1, NPC1, VPS16, STARD13
